# C2orf15

Organism: Homo sapiens
Source: CM4AI KOLF21J CRISPRi Gene Perturbation Atlas, Harmonizome

Up-regulated genes (247):
ACADSB ADPRS AGGF1 AGR2 ALDH1A1 ALDOB ALOX15B ALX1 ANKRD61 ANKRD65 AOC1 APCDD1 APOC2 ARL14EP ARL5C ARMCX5-GPRASP2 ARMH4 ART1 ASB15 ASPHD1 ASTL AZU1 B4GALNT1 BAAT BABAM1
BARX1 BCO1 BCS1L BEX4 BHLHE40 BSND C17orf78 C6orf118 CA9 CADM2 CCDC166 CCDC198 CCDC27 CCDC9B CCL27 CCN6 CD69 CFB CFI CHD5 CIMIP6 CITED1 CLDN2 CLEC4D CLIC5
COL17A1 COL6A2 COX7B2 CRABP2 CRYBA1 CST9L CYP2F1 CYP4A11 DDX39A DES DMP1 DMRT3 DPEP2 DPM1 DPP10 DRICH1 DUSP22 DUXB DYNLT3 EDAR EGR3 EIF3CL ERICH6 EVPL F7
FAM120AOS FAM3D FLACC1 FLRT3 FNDC9 FOXR1 FZD8 GARIN1A GATA1 GATA6 GBA3 GDF10 GDF15 GJD2 GLRX GOLGA8N GP5 GPRC5A GPRIN2 GSDME GSTT2B H3C6 HBS1L HSPB6 IL31RA
IMPG1 INTS11 IRX5 KCNE1 KCNH3 KIF2B KLHDC1 KLK15 KLRF1 LARP7 LCN1 LEP LILRB3 LOC114841035 LOXL4 LRRC10B LRRC55 LRRIQ3 MAB21L1 MAJIN MANEAL MAP3K19 MATCAP2 MEIS1 MEIS2
MISP MLN MPL MR1 MUC5B MYH13 MYO1A NDUFA7 NDUFB10 NKPD1 NLRC3 NMUR1 NPAS4 NPIPA5 NUDT12 NUTM2A ODAPH OR10H1 OR1A1 OR2D2 OR4D2 OR51I2 OTOP2 OTP OTUB2
OXSM P2RX1 PADI3 PBX1 PCBP1 PCDHB6 PCDHGA9 PDCD1LG2 PDF PERP PIKFYVE PLA2G4E PLAAT4 PLGLB2 PMFBP1 PPP2R3A PSORS1C2 PTPN20 PXMP2 RAB23 RAB36 RALGPS1 RASSF6 REX1BD RNASE6
RNF144B RNF17 ROM1 RPAIN RPL4 S100A2 SCGB1A1 SCGB3A1 SCGN SDK1 SDR42E2 SERPINA6 SH2D6 SLC35G5 SLC47A2 SLC6A2 SLC7A9 SLX1A SMIM5 SNED1 SNRNP40 SNX31 SOSTDC1 SP140L SPMAP2
SPMAP2L SPNS3 SPRR2A STMN4 SUSD2 SVOP SYNPR TACSTD2 TBX22 TCF23 TDRD9 TEKTIP1 TEX48 TEX54 TGFB1 TINCR TM4SF20 TMEM121 TMEM175 TMEM212 TMEM35B TMPRSS11F TRIM64 TSEN34 TSPAN16
TTC9 TULP1 TVP23A UBQLNL UCP1 UFSP1 UPF1 UPK3B UTRN VSTM4 VTN VWA3B WWC1 XPNPEP1 ZBED6 ZC3H12B ZDHHC12 ZFPM1 ZNF396 ZNF595 ZNF780A ZSCAN4
